Organism: Mus musculus
Source: Enrichr library SysMyo Muscle Gene Sets
Set type: genes differentially expressed in disease samples or models against controls
Resource: http://sys-myo.rhcloud.com/

Up-regulated or higher (43):
- 0610040B10Rik (RIKEN cDNA 0610040B10 gene)
- 2410006H16Rik (RIKEN cDNA 2410006H16 gene)
- 5730409E04Rik (RIKEN cDNA 5730409E04Rik gene)
- B4galt1 (UDP-Gal:betaGlcNAc beta 1,4- galactosyltransferase, polypeptide 1)
- Bvht (braveheart long non-coding RNA)
- Chrac1 (chromatin accessibility complex 1)
- Cpsf4 (cleavage and polyadenylation specific factor 4)
- Ctla2b (cytotoxic T lymphocyte-associated protein 2 beta)
- Foxo4 (forkhead box O4)
- Ggps1 (geranylgeranyl diphosphate synthase 1)
- Gm11508
- Gpc1 (glypican 1)
- Irak1 (interleukin-1 receptor-associated kinase 1)
- Jkamp (JNK1/MAPK8-associated membrane protein)
- Kdm6b (KDM1 lysine (K)-specific demethylase 6B)
- Klhl28 (kelch-like 28)
- Lamtor5 (late endosomal/lysosomal adaptor, MAPK and MTOR activator 5)
- Laptm5 (lysosomal-associated protein transmembrane 5)
- Limd2 (LIM domain containing 2)
- Lrp4 (low density lipoprotein receptor-related protein 4)
- Map3k3 (mitogen-activated protein kinase kinase kinase 3)
- Marf1 (meiosis regulator and mRNA stability 1)
- Mief2 (mitochondrial elongation factor 2)
- Miga2 (mitoguardin 2)
- Mrpl28 (mitochondrial ribosomal protein L28)
- Naf1 (nuclear assembly factor 1 ribonucleoprotein)
- Nfix (nuclear factor I/X)
- Pfdn1 (prefoldin 1)
- Pgp (phosphoglycolate phosphatase)
- Rbp7 (retinol binding protein 7, cellular)
- Polr2j (polymerase (RNA) II (DNA directed) polypeptide J)
- Ppp1r11 (protein phosphatase 1, regulatory inhibitor subunit 11)
- Rpain (RPA interacting protein)
- Rps14 (ribosomal protein S14)
- Sapcd1 (suppressor APC domain containing 1)
- Sln (sarcolipin)
- Sun2 (Sad1 and UNC84 domain containing 2)
- Tcim (transcriptional and immune response regulator)
- Tfcp2 (transcription factor CP2)
- Ywhab (tyrosine 3-monooxygenase/tryptophan 5-monooxygenase activation protein, beta polypeptide)
- Zfp422 (zinc finger protein 422)
- Zfp871 (zinc finger protein 871)
- Zscan26 (zinc finger and SCAN domain containing 26)

Gene set: MGS855 Murine age30months gastroc resveratrol diet v cont GSE11291
Study: GSE11291
